Organism: Homo sapiens
Source: Enrichr library LINCS L1000 Chem Pert Consensus Sigs
Set type: genes differentially expressed after treatment with a drug or compound
Resource: https://maayanlab.cloud/sigcom-lincs/#/Download

Up-regulated or higher (249):
ABCC1 ABLIM1 ACKR3 ACTN1 ADGRG6 ADIRF AEBP1 AFP AHSG AKAP12 AKR1B10 AKR1C1 AKR1C3 ALCAM ALDH3A1 AMIGO2 ANXA1 APOA1 APOA2 APOA4 APOB APOC1 AREG ARGLU1 ASPN
AXL BAG2 BASP1 BCHE BEX3 BLVRA BST2 BTG1 C1R CARMIL1 CCN2 CDH1 CFD CHRDL1 CHST15 CLCA1 CLGN CNN1 COCH COL11A1 COL4A5 COL6A2 COL9A2 COLEC12 COMP
CPS1 CREG1 CSRP1 CSRP2 CTBP2 CTNNB1 CXCL12 CXCL14 CXCR4 CYP1B1 CYP39A1 DDHD2 DDIT4 DEFA5 DEFA6 DES DPEP1 DPYSL3 EIF5A ELF3 ELK3 EML3 ENAH EPB41L2 EPCAM
EPHB2 ESD F12 F2RL1 FABP1 FBXW12 FCGBP FGFR1 FOSB FRZB FSTL1 FUT8 FZD6 GADD45A GALNT10 GATA6 GDF15 GEM GGTLC1 GLRX GLS GNG10 GNG11 GPC3 GPC4
GPSM2 GPX2 GPX3 GRIA2 GSTA4 HAMP HAUS2 HEBP1 HMGA1 HMOX1 HSPB1 ID1 IFI16 IFI6 IFITM1 IGFBP6 IGLL1 INHBA ISG15 ITGB4 JCHAIN JUN KLF5 KRT15 KRT16
KRT18 KRT19 KRT6B KRT8 LAPTM4B LCN2 LGALS3BP LGR5 LIMK2 LMCD1 LOXL1 LRBA LTA4H LUM LXN MAOA MATN2 MBP MGMT MID1 MLF1 MLPH MME MMP9 MN1
MSX1 MUC2 MXRA8 MYH11 MYOF NBEAL2 NENF NPIPB3 NQO1 NRCAM NTRK2 NTS NUCKS1 NUPR1 OLFM4 PAK1 PALLD PALM PDGFRA PERP PF4 PHKB PIH1D1 PIM1 PIR
PLA2G2A PLAT PLCB3 PLEKHB1 PLS1 PLS3 PMEL PPL PSIP1 PTK7 PTPRM PTTG1 PYCR1 PYGL RAB25 RAB29 RAP1GAP RCN1 REG1A REG3A RGS10 RGS16 RGS2 ROBO1 RPS6KA1
RUNX1 S100A11 S100A13 S100A2 SAT1 SCPEP1 SELENBP1 SERPINA1 SERPINB1 SERPINB9 SH3BGRL SINHCAF SLC25A37 SLC2A3 SLC7A1 SLC7A11 SLC7A5 SLPI SNAI2 SNCA SOX9 SPINK4 SPINT2 STK26 STON1
TAGLN2 TARBP1 TCEAL2 TCF7 TFF3 TGFBI THBS1 TIAM1 TIPARP TM4SF20 TMEM14A TMEM158 TNC TRAF5 TSC22D1 TSPAN4 TUBB6 TYR UCHL1 UGT2B17 VGLL4 WLS ZNF160 ZNF274

Down-regulated or lower (245):
TOGARAM1, PLA2G15, FABP7, AFG2B, CCP110, NOL11, UBA5, SRPRA, HLA-DQA1, SYNJ1, SUV39H1, KDM3A, RNF14, TMEM176B, COQ8A, GOLGA3, ELOVL2, LRRC47, TRHDE, DNAJC7, CRTC3, MAGEA12, RNASE1, DPP8, PPIF,
PUDP, PSMD8, IMP4, CA4, LCMT2, SLC3A1, VAT1, RASGRP1, SIRT3, MRPL12, RPAP1, TNFSF10, MTMR4, SMG8, GOLGB1, GRWD1, SAC3D1, NOSIP, GNE, ABCF3, WDR74, ADGRL2, OAZ3, F13A1, DKC1,
MGLL, UTP20, POP4, CDH2, PEX11B, NUSAP1, EMC7, ZNF512B, GATM, KCTD5, USP16, RASGRP3, PLEKHJ1, ATP6AP1, MEX3D, IMPA2, STAM, CITED2, AURKAIP1, IDI1, GOLT1B, EBNA1BP2, RFC5, KLHDC2, FAM50B,
ACLY, NDUFAB1, AUH, ADAM10, NUP88, SUPT4H1, ZSWIM8, NSDHL, TPTE, NCK1, MAGEA4, SLC2A10, COL15A1, DNAJB9, SCYL2, ESM1, PARP2, FASTKD3, UQCRFS1, MCOLN1, IQCK, AKAP9, SLC35A2, PSMC4, GAL,
CIAO1, CSF2RB, COL4A2, SEC16A, HERC2, DCTN3, SFTPB, ECHDC1, RELB, HAUS3, SLC31A2, CCL13, STUB1, LAMP3, RTCA, PLIN2, MAP1A, RER1, TBC1D9, HSPA9, ACSL3, MAGEA1, SPATS2L, WDR55, MRPS2,
GRPEL1, CPB1, SF3A2, UBE3A, CAB39, SLC6A8, MPC1, NDUFAF1, AQP9, YME1L1, IMP3, SRPRB, FARSA, GYS1, WIPI1, CPD, DONSON, MED17, CS, ZZEF1, MEOX2, CXCL10, CAMK2N1, NID1, SLC47A1,
TSEN2, KPNA4, ATP6V1D, RNMT, CDC25A, ELOA, RAB33A, POP7, MLXIP, PCSK6, PDZD2, CRIP1, PLCL2, EXOSC4, ELP5, DHRS2, FLRT3, KLHL2, CAPN7, MAGEA6, FTSJ3, GAREM1, SERPINA5, PDZK1, SCGB2A2,
RFTN1, RTN2, SLC35E1, TSPYL5, KAT6B, GUCY1B1, TFB2M, MAGEA3, FASTKD5, FRY, RAB5C, SRM, RRS1, CTSZ, SLC61A1, CA2, CLDN10, SLC35B1, NISCH, NPTX2, TAOK3, TPRKB, DPH2, HS3ST1, TSPAN1,
RETREG2, TDO2, CDC34, MSMB, RGCC, BTBD3, IDH3A, LTF, EIF3J, FASN, ANKRD12, ERGIC2, TMEM223, AZGP1, BRPF1, MPP1, POLE3, PAEP, CHERP, SRP72, NVL, CXCL11, DEFB1, PIN1, CD163,
MARK4, IRAK1, POLR2E, CA12, CLPX, CFB, CANT1, ALOX5, UBR4, SF3B4, POLRMT, FPR3, DRAP1, C1QBP, NLK, CHUK, PSME3, MRPS12, ARFGEF1, DDX21

Gene set: BML-210
